# OIP5

Organism: Homo sapiens
Source: Harmonizome dataset LINCS L1000 CMAP CRISPR Knockout Consensus Signatures
Set type: gene perturbation
Association: gene-gene associations by differential expression of gene A following perturbation of gene B
Measurement: gene expression by L1000 assay

Opa interacting protein 5.  (NCBI Entrez Gene Database, 11339)

Increased expression (250):
RPS4Y1, EIF1AY, KDM5D, ABHD4, HPGD, AKR1B10, SELENOP, TMEM45A, CDCA4, GATM, FEZ1, CA2, DDX3Y, TLCD3A, PCNA, HOPX, ANPEP, PSMD10, SPINK5, ADI1, VPS72, SLC6A8, CRYBG1, SLC16A1, EFEMP1,
PDLIM2, ACOT7, KRT6B, S100A7, SRC, FGFR3, COL4A5, MYBL1, AHNAK2, CXCL12, PTPRZ1, PCK1, SRGN, ALDOB, XPO7, SUB1, IGFBP2, RAB38, FERMT1, PLTP, KRT1, CYCS, MSMO1, COL4A6, TUBB2A,
SPRR1B, CA12, ADA, MCOLN1, CYP4F3, ZNF589, BPGM, BBOX1, ASPH, RHCG, DNAJC6, SIRT3, CTSC, FSCN1, DNASE1L3, KRT16, SRPX, CXCL14, DHRS11, POLR2I, SERPINE2, CD52, ADH1B, GNPTAB, USP9Y,
GSTA4, MPC2, GSAP, PIN1, PPP1R3C, METTL8, S100A8, SPRR1A, TUBA1A, FBXO3, MFF, TYRP1, SNRPB, PRKCA, CHI3L1, CES1, AK4, ELP5, HSPA4L, CLDND1, DAD1, PI3, AMZ2, FLNA, KRT6A,
MACROH2A2, ECI2, SPART, CADM1, POLR2L, CCP110, PFN1, GZMB, CXCL9, EPHB4, SKIC8, PRR5L, LGALS4, FCER1A, GSTA1, SDC1, PEX2, CXCL13, SRI, GPM6B, CD99, DCXR, LTBP1, ACTB, ALDH3A1,
CRYL1, DMXL1, LACTB2, SEL1L3, CCDC68, TFRC, UAP1, DRAM1, FLT3, FDXR, SLC23A2, IMPA2, GSTP1, GZMA, SMCO4, TMEM164, AHCYL2, CST7, CFD, FARSA, YEATS4, CPOX, MDFIC, CLCA2, MYCL,
CYB5A, TMPRSS11D, CD59, C1R, BLVRB, SUPV3L1, SKP1, LSM7, NDUFA7, CCL22, HMGN5, GCA, CETN2, SCRG1, TCEA1, SNCA, COTL1, MREG, BCL7C, DSG1, TUBB3, NHERF1, CD8A, BSG, CYP3A5,
CRABP2, LORICRIN, GAS1, HSD17B11, ALDH5A1, TMEM38B, TM4SF20, PLCB1, CTSZ, GBA3, CLEC11A, LCP1, TRAM1, DRC9, ARPP19, KAT2B, LGALS2, DNAAF2, TPD52, PLIN3, SMIM8, CCL13, TNFRSF1A, G6PD, DSE,
S100A2, RPS6KA1, NT5DC2, ESD, CCL18, FECH, SH3BGRL, NR0B1, CRCT1, HLA-DQB2, CBR3, SGPP1, NES, SORBS3, CENPB, ADAMDEC1, PRKCB, LTA4H, STK26, PIR, NUDT1, BNIP3, FAM30A, SERPINB5, GLTP,
CBR4, EAF2, ITGB4, SNX10, ARHGEF10, TTTY15, PUF60, CSTA, GZMH, NIPSNAP1, DNPH1, CCL5, SIAH1, IFNG, DENND1B, EXOC5, FABP1, DPYSL2, RFNG, JADE3, PTGDS, HYAL2, TLK2, ELOVL6, SLC4A1

Decreased expression (250):
XIC SCGB2A1 SCGB1D2 SCGB2A2 IFI6 TNFSF10 SERPINA1 EIF5A ISG15 CXCL8 RGS16 RGS4 IFIT1 CASP10 KLF2 PROM1 EPCAM DLK1 CHP1 NID2 PEG3 ABLIM1 RHOBTB3 RELB MX1
HSPA1A MMP7 WFDC2 PLK2 LEF1 ENC1 THBS4 THBS1 EGR1 UCP2 ENPP1 HSPA6 NNMT S100P PIP TFF3 ESR1 RCBTB2 MAFB KRT19 SOX4 CDKN2A CXCL1 NEU1 LCN2
IFI44 MX2 BAG3 RSAD2 PLAAT3 NEAT1 MLPH DNAJA3 BRD2 TENT5A TBL1X TBX3 EPHA4 CRIP1 FILIP1L ESYT1 DDIT3 COL6A3 MB LAMP5 TFPI2 NR2F2 LY6E CLDN3 TWIST1
CEACAM6 NFKBIE CD14 PLIN2 TLR4 SWAP70 STC1 SCG5 IRF7 SFRP4 TSC22D3 CLEC2B SMC1A ASNS RB1 SAT1 OXA1L CKM FOXO1 CXCL3 MARCKS RTN2 ADGRF5 LPAR6 IL6
GREB1 EPHB2 FOS IFI44L RGS5 YAP1 KRT23 ASS1 PELI1 NEFM DOCK9 ICAM2 LRPAP1 VTCN1 ELOVL5 CERT1 ISG20 CD55 ACSL1 DDAH1 MTUS1 FOSB SCARB2 NCALD NAV2
ASRGL1 CFB LGR5 OAS2 DCLK1 NOTCH2NLA RABGAP1L CCNB1 MYBPC2 GUSB SOBP ALDH1A2 THPO MSLN LIMS1 STXBP6 ZFPM2 BIK COL10A1 TMSB15A PPFIBP1 PLXDC1 NUPR1 TFF1 RBMS1
NFAT5 C21orf91 CEACAM5 IER5 P2RX5 H2AC8 ISLR AGR2 TNNC1 SORBS2 RBFOX1 XAF1 IFIT3 HEXB ARHGEF2 NBPF10 LAMB1 PDPK1 HOMER1 MMP11 ADAMTS1 BMP7 SAMD4A SIDT2 ARMCX3
HIRA CXCL2 BIRC2 SERPINB2 SLC38A2 RET LMO2 MLLT3 RNASET2 MECOM H2AC6 PFKFB3 SCUBE2 ADAM10 KLHL24 CHMP3 CX3CL1 ABHD11 EDNRA NFKB1 TNNT1 TCIM LAMA4 GASK1B VCAN
SPDEF RIGI CPE EGFL6 MMP3 DNAJB1 IFI27 COL9A3 SOX17 CYBB NEFH TTN NR4A2 KRAS SLC2A10 AZGP1 MAP4K4 NUP50 IKZF1 SLPI DNAJA1 TMED5 CEBPB REEP5 CEMIP
H2BC5 MYH10 CD79B ANGPT2 CYRIA GNE MYC COL11A1 HOMER2 SELE IRS1 PARM1 TCTA DCHS1 TRIB1 MAPK13 NCOA3 TCF7 SNAP25 ANXA3 KAT6A XBP1 ARHGAP29 KLF3 SNAP29

Link: https://ncbi.nlm.nih.gov/gene/11339
